Organism: Homo sapiens
Source: Harmonizome dataset RummaGEO Gene Perturbation Signatures
Set type: gene perturbation
Association: gene-gene perturbation associations by differential expression of genes across RNA-seq samples from NCBI GEO
Measurement: gene expression by RNA-seq

Decreased expression (951):
SRP54, SLC25A3, SHB, KHNYN, MYH14, GKN1, LGR5, TNFAIP2, YWHAH, RRAS2, EPHA4, CPA6, TM2D2, YTHDF1, PHF20, ZDHHC13, PISD, IFI6, MAP1LC3B, CUL1, UBE2L6, C1D, WDR26, RHOB, TOR1AIP1,
ZC3H7B, ZNF672, KLC3, PRR12, SLC6A9, SERPINB1, AP2S1, PPP3CA, DRAM1, H1-10, ARHGAP35, HEG1, PPP1R2, LGMN, ARID4B, PVR, TNFRSF10B, TOR1AIP2, CD63, ZNFX1, NOSIP, FGD6, LZTS2, POGZ, RRP7A,
NUAK2, UTRN, CACFD1, CNIH4, ARG2, ZNF544, PLSCR3, MYO1E, TMC5, CST1, RNF187, IFI30, GSE1, CYB5R1, KRT80, ISG15, NSMF, SCAF8, C6orf62, CTSA, IARS2, PDRG1, HM13, CD81, NIPSNAP1,
GRAMD1A, MICALL1, SEZ6L2, CDC42EP1, PELI2, LDLR, SLFN5, SLC2A1, NCOA1, CADM4, SPNS1, BMP1, BACE2, FBLIM1, SMPD1, BEX3, EPHA1, NLGN2, WDR1, CSDE1, ANKRD11, TAB2, SMARCAD1, FILIP1L, KLF10,
ERCC2, TLE1, CEBPB, CCNK, SDCBP, MSN, WTAP, CARS1, CEMIP2, H2AZ1, EPS8L2, FAT1, GNAS, TLR4, SPINT1, AP2A2, MRFAP1L1, MYEOV, NFIX, WDR62, CBX5, BAZ2B, BABAM2, CAPN2, PRSS23,
PRPF31, DDX60, GDI2, TRIM24, USP47, ATRN, SLAIN1, AARS1, ITPKC, DLGAP4, CYTH2, TGM2, CAPNS1, STK35, TANGO6, FKBP1A, GALNT2, CREG2, SH2B3, ICAM1, TAX1BP3, CD151, MOAP1, MYLIP, PPP1R13L,
SESN2, RRAS, CALM3, GUK1, TBC1D1, FEZ2, NEK6, DDX27, PLA2G2A, ZNF492, TIMP2, VEGFA, DUSP4, CSRP1, EPS8L1, SEMA6B, RAB11FIP1, LAMC1, LOC102724428, SLC16A1, ARFGAP3, SNCAIP, OPTN, ZNF367, HLA-A,
CRIM1, NEK9, ZNF512B, PIGT, PHLDB2, SERINC1, ILK, ARFGAP1, SUSD1, MARCKS, ZNF616, PIM3, HELZ2, MAP3K5, C1orf198, ZFHX3, PLAAT3, LRP8, ASNS, SYT13, BBC3, PSAT1, TJP1, SAMD5, WLS,
GNAI3, FOXRED2, GSTM4, VEZT, MMAB, NR1D1, TNNT1, FRAS1, PLPP6, LAPTM4A, PITRM1, AGA, GSTM1, PDLIM5, ZNF614, NME4, KRCC1, CNTNAP2, PLEKHA4, ACVR1, VPS35L, OAS2, MYO1D, ARID5B, ARFIP2,
PBXIP1, TMPRSS13, PABPC4, MAP3K4, PIAS3, VRK3, TMEM33, C19orf33, ZNF629, LGALS1, FBXO11, NXPH4, REEP4, FUBP1, SCCPDH, PELI1, TNFRSF12A, CIC, IFIT1, ACTMAP, ZNF678, PRAG1, HGSNAT, ZNF45, UBE2H,
AXIN1, CSNK1A1, TMEM123, GTPBP1, PPL, CYTH3, FBXO30, GFPT1, HSPB1, SORT1, NTPCR, TCF20, GPR161, ZNF518A, TGFB1, CYREN, NOP56, CSE1L, TNFRSF1A, CDC25B, AJUBA, MICAL1, PSG11, IGF2R, PDLIM4,
EPB41L1, PTK7, SAE1, DGKQ, DRC8, SOCS2, CEBPZ, MRPL30, GPCPD1, DOP1B, TASOR2, PALLD, ID1, TMEM131, MARVELD1, CDR2, PRXL2C, WDR43, TBC1D20, PIGU, RPS16, EXOC2, PAQR4, ZNF217, PPP5C,
MC1R, NUCB1, EGLN3, CABIN1, WWP1, CFLAR, PKD1, PSMD8, SYMPK, C1R, ZNF503, RORA, GCC1, APOL1, MBIP, CAMSAP2, NIPAL2, STAU1, DPYSL2, NXN, SMAD7, PPP1CB, IRF9, EPRS1, CORO2A,
PLA2G15, TNPO3, METAP2, NUP133, ZNF875, MX2, HR, ZNF783, HEATR1, KDELR1, MGME1, CDK6, RBM42, H6PD, FANCF, EDN1, SEPSECS, AGTPBP1, AHNAK, APOBEC3B, PPP1CC, MICAL2, PCK2, ARID1A, LARP4B,
SLC39A14, SPECC1L, XRN2, RPRD2, ATF3, LOC102724023, LY6E, EXTL3, PLRG1, ASAH1, CPPED1, DDAH2, NAA60, RHPN2, GARRE1, ATRAID, RHOC, OPN3, LAMB1, RHOBTB3, MRTFA, CLPTM1, MYH4, IPO7, GLMP,
RELL1, SDCCAG8, ZNF580, HNRNPDL, BCKDHA, TFPT, USF2, BTBD10, IER2, RBCK1, GOLM1, CNOT3, PNMA1, POGLUT3, CNN3, SAMHD1, PCSK5, GAMT, ZBTB38, TBC1D4, LURAP1L, LZTR1, GAD1, VAPB, PDGFA,
BAMBI, IAH1, CCSER2, MBOAT7, PANK2, MAVS, LRIG1, P3H4, NSFL1C, C1GALT1, POLR3C, RNF185, IFNGR1, ADNP, RAD23B, PLXNB3, MIOS, MTAP, LTA4H, RAB10, GTF3A, RPS6KA1, SOX9, ARHGAP23, KAT14,
PTGR1, SYTL2, SNRPA, SP5, AUTS2, FLRT3, SLC75A1, GATM, EGLN1, EPPK1, CALM2, RNF43, MICAL3, ERP29, USP38, DCBLD1, TRIM16, ZYX, AP2A1, MIPOL1, PIEZO1, SLC12A4, ACSS2, SLC7A7, C9orf152,
DDIT4, ZKSCAN2, AGRN, SH3BP5L, TSTD1, TLE3, SH3PXD2B, LRRC42, RNF4, NAP1L4, NKD1, LGALS3, NAB2, EHD2, QSOX1, EML2, NUP62, NCOA3, USP6NL, CTSV, MFHAS1, MAP3K1, TOB2, ZNF322, MMD,
SRP9, ZNF644, TRIP6, DEGS1, PTPRK, MTF2, DAB2, CLCN5, EIF3L, ATXN2L, PIP5K1B, TTL, PTTG1IP, HABP4, SLC39A4, BCL3, MYL7, SH3BGRL3, CCDC9B, ZFP36L1, SLC20A2, IFITM3, TBC1D14, ARL4C, PPP2R2A,
ADAM15, GRAMD2B, ZDHHC2, APOL2, HS2ST1, SERTAD1, CAMK2N1, DENND4C, ZNF513, NCOA2, TUG1, DHRS2, CSNK2A2, FOXC1, STX3, HNRNPD, RGS12, E2F8, SLC16A3, SWAP70, TMEM132A, TACC1, SLC38A2, MTHFD2, SLC1A5,
TMEM63A, ANKRD27, ATXN1, NCSTN, CXXC5, TANC2, WWC3, RNF146, EIF4EBP1, SLC6A4, TNFSF15, TNIK, RBM7, TCAF1, RBFOX2, JOSD1, KLF6, CITED2, SGPP1, MIA3, ATF4, PACSIN2, NUP98, PLEKHB2, CCDC85C,
CASK, GATA4, PAQR8, FKBP5, TELO2, COL1A1, TMEM98, SELENOW, PLEKHG5, IL18, APOBEC3C, GAB2, PIGO, TRAM1, VAT1, SH3D19, RNASEH2A, RND3, IARS1, WFS1, TSPAN4, RAB8B, STRN4, MED15, ZNF697,
FNBP1L, CXADR, RGS16, FOSL2, PAGE4, PHACTR2, TSNAX, SPAG9, CASP4, MELK, KLK6, IL17RD, CALCOCO1, CEBPG, GRK3, C6orf120, DEAF1, ABCA1, DDRGK1, IL22RA1, LMNA, ARF5, KCNH8, SHROOM3, CIRBP,
BMF, ID2, SLC4A11, CDX2, ZNRF3, LRCH1, AIDA, FKRP, MERTK, TEX19, BRD1, CAMK1, HMGN2, ZNF160, KRT17, TPM3, EGLN2, AQP3, NR1D2, NOP53, TRIP10, IL32, NRAS, ARFGEF2, UNC5CL,
FOXQ1, ANKRD13A, MALL, CDYL, EIF1, EGFL7, IFITM1, UHRF2, ZNF507, BRAF, PCNX2, IRS1, FSTL3, SIPA1L1, ADISSP, FOXO3, SOCS3, CDR2L, MRPL13, KLC1, RB1CC1, FABP5, MAP3K8, LRPAP1, GRB7,
CARD6, FGF20, DDX60L, RPLP2, SND1, FBXW4, TP53BP2, TMEM14C, MT2A, VWA1, PTPRA, ADAR, EZR, ACD, ELF3, INAVA, IER5, SLC1A3, PARP9, DENND2B, TAGLN, CEP170, FUT1, PRKD2, DRAM2,
BCL2L15, SLC7A5, ERRFI1, KIF26B, CAVIN1, SAMD9, TMEM192, NECTIN2, PLEKHG3, TIMP1, MPG, GADD45B, DMKN, TYRO3, DCUN1D3, HIPK1, SNAP47, ATL2, PSG8, B4GALT5, STK39, SH2D3A, CLSTN3, NR4A1, PAPSS1,
S100A14, BMPR2, HDAC2, IGFL2, LIPG, KCTD3, TLN1, FOXA3, IRF2BP2, NUMBL, ADAM9, OAS3, H3-3B, ZNF581, RUNX1, TCF25, SLC43A2, ZBED5, ZMIZ1, SMARCD3, KDM6A, PLEKHG1, NUP50, ZNF776, RNASEH1,
PALM2AKAP2, MEGF8, ATP2B4, ESRRG, COL6A1, HLA-B, JUN, GPAT4, DDX59, ATP8B3, CMIP, SH3BP4, SEMA3F, PSMB8, MSX2, SPTBN2, SHC1, PDLIM2, ZCCHC3, STAT1, CTDSP2, HBEGF, PNRC2, DGCR2, PODXL,
HOOK3, DSCAM, CHML, PAFAH1B3, LONP1, SLC50A1, SEL1L3, NPC2, NFIL3, UFL1, PDLIM7, TRIM68, KLF2, RALGAPA2, CELSR1, ZNF496, KLHL5, RPL27A, MAP4, SUN2, GSTK1, CDC42BPB, OSMR, TEF, PPP1R15A,
SCFD1, GNB5, PROCR, KIF3C, MELTF, TNFRSF19, NPRL3, AKT2, PI4K2B, THOC6, ANXA9, HMOX1, IGSF3, APBB2, TMEM165, EIF4G2, PEAK1, SOX12, FRMD5, SERINC3, PPDPF, EMP3, MARK4, GGPS1, CLDN6,
CTSH, MCM5, CRTAP, FOXP1, P4HA2, PLEKHG2, FXYD5, IVNS1ABP, GASK1B, DESI2, B2M, CRACD, SLC3A2, KLF4, ZFP30, SLC17A5, CCNC, DECR2, ANXA3, DNAAF9, SCARB2, SRGAP2, MIDN, FHIP1A, PLCG1,
TENM3, IFIT3, DTNB, SMTN, MAN1A1, GTF3C6, GBA1, GTPBP2, GSTT1, TEAD1, PPP2CB, UBTD1, EFNA3, ZFAND3, HCFC1R1, PPP1R15B, MOV10, FSAF1, EDAR, CNRIP1, CTSB, DCP1A, TEX10, CDC42BPA, KIAA0040,
FNBP1, SLC9A8, CREBBP, LRIG3, IBA57, PDPK1, DHRS7, SYNE2, CSNK1E, SMIM44, TMEM87A, TXNIP, PXDC1, OASL, AMOTL2, TUBB2A, EZH2, PDGFB, REXO2, SNX5, TNFRSF10A, FMOD, ZNF761, ADD3, SNRPB,
JPT1, GNPAT, SLC19A1, NVL, CTSE, DNMT3A, STMN1, PCED1A, UGCG, NRBP1, ECPAS, ADD1, IFI27, SLC7A11, ABCA7, CTSD, XBP1, YPEL5, SGCB, WASHC3, FBXL5, GUCD1, TSC22D1, PCNX1, SMPD4,
UBAP1, SEC31A, SRGAP2B, NES, MYC, ARFRP1, GRIN2D, ACP2, CPVL, ZNF598, LTBP4, ZNF91, DEF8, RYBP, BMP2K, FIGN, MDK, LRRC56, CRKL, SH3RF1, PRSS8, RAB29, SLC25A24, DUSP12, SEMA3B,
CLDN4, GPX3, TOMM20, TACC3, FAM111B, ENC1, SLC39A1, NSMAF, DDIT3, TEAD2, EPHA2, ZFP36, EPHB2, TBCD, CDPF1, EFNA1, SRP72, REC8, PLXNB2, CHIC2, CADPS2, REPS1, LBR, SDE2, ZNF133,
ENAH

Gene set: GSE193993_4_v_7_sstr2_human
ags con strain homo sapiens control gastric cancer cell line vs mkn45 strain homo sapiens sstr2 overexpression gastric cancer cell line (RummaGEO, )
Study: GSE193993
Link: https://rummageo.com/term-search?q=GSE193993
